CPC004 PC3 6H-terfenadine-10.0
Homo sapiens, Enrichr library LINCS L1000 Chem Pert

Set type: genes differentially expressed after treatment with a drug or compound
Resource: https://clue.io/

Up-regulated or higher (44):
LHCGR, CCND1, PVR, INTS9, CDKN1A, PTK2B, BATF, ABI2, CCL25, COL1A1, AMZ2, SLC26A1, AGO2, CACNA1D, CLCNKB, ARHGAP28, VAV3, FOXI1, LAMB4, NR2E3, C5, DSG2, POLR2I, NCR1, DICER1,
IGF1R, ARID4B, HSD17B11, CDHR1, APOE, BUB1, CACYBP, NAXD, CEP97, DNMT3L, BAX, CA12, DTL, SMC1A, CBFA2T2, KAZN, ADH5, C6orf62, CDH3

Down-regulated or lower (9):
ACKR1, PKLR, SPEN, KCNJ12, GATA3, NPM1, DSN1, RREB1, RPA1
